Organism: Mus musculus
Source: Enrichr library RNA-Seq Disease Gene and Drug Signatures from GEO
Set type: genes differentially expressed between conditions of a GEO RNA-seq study
Resource: http://www.ncbi.nlm.nih.gov/geo/

Up-regulated or higher (498):
Acta2 Actb Actg1 Actg2 Actn1 Actr1a Actr1b Adamts5 Adamtsl3 Adar Adcy7 Adgrl2 Adrm1 Aebp1 Aen Agrn Ahnak Akr1a1 Akt1 Amotl2 Anapc5 Angptl2 Ank3 Ankrd1 Ankrd50
Ankrd52 Anxa1 Anxa8 Ap2a1 Ap2a2 Ap2b1 Ap2m1 Ap3d1 Aprt Arf1 Arhgap1 Arhgap28 Arhgdia Arid1a Atn1 Atp11a Atp1a1 Atp2a2 Atp5f1a Atp5f1b Atp5f1d Atp6ap1 Atp6v0c Atxn7l3b Axl
B2m Bag6 Basp1 Baz2a Bcl9l Bgn Bsg Cad Calm1 Calm3 Calr Cap1 Capn2 Capn6 Caprin1 Capzb Cat Cav1 Ccn1 Ccn4 Ccn5 Ccnd2 Ccng1 Cct2 Cct3
Cd151 Cd24a Cd63 Cdc34 Cdc37 Cdkn1a Cemip2 Cfap43 Cfl1 Chd3 Cited2 Clip1 Clstn1 Cmtm4 Cnn2 Cnn3 Col12a1 Col16a1 Col1a1 Col3a1 Col4a1 Col4a2 Col6a1 Col6a2 Col6a3
Copa Coro1c Cox4i1 Cs Csnk1g2 Csrp1 Csrp2 Ctbp1 Ctsb Ctsl Cttn Cyb5r3 Ilrun Dbn1 Dctn2 Ddah1 Ddb1 Ddx17 Ddx21 Ddx54 Degs1 Dkk3 Dohh Dst Dstn
Dync1h1 Dynlt1b Ece1 Eef1a1 Eef1b2 Eef1g Eef2 Ehd2 Eif2s3x Eif3a Eif3b Eif3d Eif3h Eif4g1 Elk3 Eno1b Epb41l4a Esyt1 F3 Fads3 Fam111a Fam91a1 Fat1 Fbl Fblim1
Fbln1 Fbln2 Fbn1 Fkbp1a Fkbp9 Flii Flna Flnb Flnc Fmn1 Fn1 Fosl2 Frmd6 Fstl1 Fth1 Furin Fus Gak Galnt2 Gas1 Gas2l1 Gcn1 Gm10076 Gm10275 Gm10288
Atp6-ps Uba52rt Gm12918 Gm15427 Gm15500 Gm15501 GM20388 Gm28661 Gm29216 Gm37009 Gm4366 Gm4735 Gm5641 Rps7-ps3 Gm7536 Gm8730 Gm8797 Gm9625 Gm9843 Gnai2 Gnas Gnb1 Gns Gorasp2 Gpc1
Grb10 Gsn Gsto1 H2ax Hcfc1 Hdgf Hdlbp Hk1 Hlx Hmga2 Hmox1 Hsp90ab1 Hsp90b1 Hspa8 Hspe1 Hspg2 Hsph1 Huwe1 Hycc1 Hyou1 Ifi27 Ifitm3 Ints1 Ipo5 Iqgap1
Itga11 Itga5 Itgb1 Kctd10 Kctd5 Kdm5c Kif1c Klf6 Kmt2d Kpnb1 Lamc1 Lamp1 Larp1 Lgals3bp Lgals9 Lgr6 Lima1 Lims1 Lmna Lox Lrp1 Lrrc59 Lrrk1 Map1b Map2k2
Map4 Map4k4 Mapkapk2 Mbd3 Mcam Metap2 Mfap3l Mfge8 Mical2 Mif Mknk2 Mlec Mmp13 Mrc2 Msn Mtch1 Mtcl2 Myadm Myh10 Myh9 Myl12a Myl6 Myl9 Myo1c Naca
Nap1l1 Ncam1 Ncln Ncor2 Ncs1 Ndst1 Nedd4 Nfatc1 Nfic Niban2 Nid1 Nisch Npc2 Nptn Nr6a1 Ntn1 Nudc Nudt3 Oaz1 Ogdh Os9 Oxr1 Pa2g4 Pabpc1 Pabpc4
Palm Parp3 Pcbp4 Pcdh19 Pcnt Pcolce2 Pdgfrb Pdia3 Pdlim1 Pdlim7 Peg10 Pfn1 Pgd Phldb2 Piezo1 Pim3 Pip5k1c Pkd1 Pknox2 Plbd2 Plec Plekhb2 Plekhg4 Plin2 Plk2
Plod3 Plxna1 Plxnb2 Pmp22 Polr2a Postn Ppp2r1a Ppp2r5d Prelid1 Prep Prmt1 Prpf8 Prrc2a Prrc2b Prrc2c Psap Psmc3 Psmd2 Ptbp1 Ptms Ptp4a1 Ptpn11 R3hdm2 Rabl6 Rack1
Rarg Rbms2 Rhoa Rhob Rnf126 Rnf19b Rpl10-ps3 Rpl13a Rpl14-ps1 Rpl17 Rpl18 Rpl18a Rpl26 Rpl27-ps3 Rpl28 Rpl28-ps1 Rpl29 Rpl36 Rpl4 Rpl41 Rpl7a Rpl8 Rpl9 Rplp0 Rplp1
Rplp2 Rps11 Rps12 Rps12-ps3 Rps14 Rps15 Rps16-ps2 Rps17 Rps18 Rps19 Rps2 Rps21 Rps23 Rps23-ps1 Rps28 Rps3 Rps5 Rps9 Rpsa Rpsa-ps10 Rrbp1 Rrp1 Rtcb Ruvbl2 Rxra
S100a11 S100a4 Sardh Scarb1 Sdc4 Sec31a Serf2 Serinc1 Serpine1 Serpinf1 Serpinh1 Sf3a2 Sf3b2 Sgk1 Sgta Sh3pxd2b Shc1 Sidt2 Slc25a3 Slc29a1 Slc35a4 Slc38a2 Slc6a6 Smarca4 Smarcc2
Smo Smoc2 Snai2 Snrnp200 Snrnp70 Snrpd3 Sod1 Speg Sptan1 Src Srf Srm Srrm2 Stat6 Stip1 Supt5 Supt6 Surf4 Synpo Tacc1 Tagln Tagln2 Tcf3 Tcp1 Tgfbi
Tgfbr2 Thbd Timp3 Tjp1 Tle3 Tln1 Tmem259 Tnrc18 Tpm1 Tpm2 Tpm3 Tpm4 Tpr Tpt1 Tpt1-ps3 Trappc10 Trim28 Ttyh3 Tuba1a Tuba1b Tuba1c Tubb5 Tubb4b Tubb6 Txn2
Txndc5 Txnrd1 Ubap2l Ubb Ubc Ube2g2 Ubr4 Ubr5 Uggt1 Utp20 Vars1 Vat1 Vcan Vcp Vdr Vim Wasf2 Ybx1 Ywhah Zhx1 Zmiz1 Zwint Zyx

Down-regulated or lower (496):
Pth1r, Oxct1, Akr1b8, Dap, Sh3kbp1, Rai14, Abl2, Epdr1, Fam107b, Rps2-ps10, Fzd5, Cacnb3, Slc7a2, Adgrf5, Rpgrip1l, Scd1, Hint1, Srgap3, Gja1, Fabp4, Scd2, Helb, Idi1, Elmo1, Hprt1,
Col4a5, Snw1, Hsp90aa1, Hmgcr, Fam20a, Hnrnpab, Rab31, mt-Nd6, Rpl19, Maoa, Mdm2, Mob1a, Ppp4r2, Irs1, Ehd3, Mbnl1, Azin1, Syncrip, Bzw1, Fmod, Serp1, mt-Nd2, Timp2, Slc35e3, Cdkn2a,
Nrp2, Peak1, Pgm2, Eny2, Pkn2, Mad2l1, Etnk1, Srsf2, Pak3, Lpp, Capza2, Rap1gds1, Myo1d, Rpl39, Col15a1, Acsl1, Eif4g2, Lonp1, Ccnd1, Zfp706, Cst3, mt-Co1, Aifm1, Cnbp, Tcea1,
Cops7a, Dcps, Aplp2, Ccdc80, mt-Nd4, Ptbp3, Serpinb6a, Cse1l, Msmo1, Dpy19l1, Tnks2, Atm, Luc7l2, Eif4a1, Gas6, Sh3bp4, Eif2s2, Cbx3, Hip1, Ces1g, Angptl4, Calm2, Tinagl1, Eif3c, Mars1,
Pgk1, Gm10123, Top2a, Rnf213, Srsf10, Elovl6, Atp13a3, Aars1, Vcl, Npr3, Kirrel1, Nfat5, Ddx5, Cltc, Npat, Ran, Gng12, Zfp503, Paics, Hif1a, Ssr3, Serinc3, Myo10, Ppfibp1, Cpsf6,
Slc25a24, C1galt1, Ddx3x, Sacs, Npm1, Ergic2, Niban1, Alpl, Itgb5, Sem1, Pgam1, Cxcl10, Sfxn1, Idh1, Dek, Arl5a, Smc4, Kif11, Lbr, Rhoc, Sir2l1, Ly6e, Mcl1, Prkar2b, H1f0,
Snx27, Thbs2, Gm7336, Olfml3, Srsf1, Runx2, Foxred1, Usp9x, Phospho1, Pex5, Tm9sf3, Ssr1, Ncapg2, Rps8, Insig1, Srpra, Tmem64, Efemp2, Anp32e, Tra2b, Larp4, Aak1, Eif1ax, Eif1, Gsr,
Btg1, Aldh2, Vdac2, Cdr2l, Foxc1, mt-Nd5, Rfk, Thbs1, Etf1, Apol9b, Rspo2, H3f3a, Anxa4, Sfpq, Rpusd4, Fto, Ptma, H2-D1, Sqstm1, Qki, Prkaa1, Cers6, Hnrnpu, Pik3r2, Hat1,
Cbx5, Igfbp7, Rpl35a, Sod3, Ppp1cb, Slc39a14, Zc3hav1, Actr3, Hnrnpa1, Apln, Hmgb2, Arhgef6, Acly, Lin7c, Hmgn1, mt-Co3, Enah, Btaf1, H2-Q4, Pam, Aldh18a1, Col1a2, Srsf3, Hmgn2, mt-Nd1,
Ccna2, Ca13, Sqle, Ahcyl1, Aqp1, Rnf217, Prdx1, Anxa5, mt-Co2, Calu, Pdk4, Chst1, Slco2a1, Cmah, Retreg1, Col5a2, Lars2, Nucks1, Phgdh, Cyld, Coxfa4, Sdc3, Jak1, Dhcr24, Serbp1,
Rps20, Loxl2, Tle5, Ube2d3, Sorbs2, Rpl7, Ect2, Acsbg1, Rpl34, Stard4, Naa50, Zranb2, Rbm3, Akap12, Ddr2, Wdr1, Cux1, Suz12, H2-T23, Far1, Atad2, Srpx2, Nfib, Hcfc1r1, Tgfb2,
Ndnf, Hspa9, Hnrnpa0, Rassf2, Cald1, Nrn1, Csf1, Ibsp, Rad21, G6pdx, Hmgcs1, Hpgd, Fmr1, Pus3, Tnc, Lrp4, Tmem176b, Slc38a6, Ostf1, Capza1, Gm28438, Emp1, Smpd3, Ptp4a2, Selenop,
Ppia, Ncdn, Zfhx4, Ldha, Nudt4, Slc16a1, Ro60, Cpt1a, Pcyox1, Arc, Cyp51, Insig2, F2r, Prps2, Ppic, Atp2b1, Kpna2, Anxa2, Cd209c, Klf4, Macf1, Prkg2, Bpnt2, Ctnnb1, Antxr1,
Pkm, Col11a1, Kctd12, H3f3b, Tcf4, Asah1, Mef2c, Epb41l2, Adamts1, Ezr, Tars1, mt-Atp6, Tirap, Erbin, Steap2, Top2b, Plxdc2, Marcks, H2az1, Mme, Hspa5, Hnrnpf, Gstt1, Cpe, Nfe2l1,
Smurf2, Lurap1l, Sp7, Yap1, Sfrp2, Acadm, Ppp1r15b, Cdv3, Sc5d, Nt5dc2, Loxl3, Rbpj, Hspa1b, Hnrnpa3, Smarca5, Atf4, Eif3e, Dok1, Insc, Rps6ka3, Hspb1, Lfng, Dpysl3, Sumo2, Raly,
Olfml2b, Eif4a2, Snta1, Rbbp7, Ltbp1, Sparc, Sec14l1, Lpcat3, Itga10, Cdsn, Ide, Tfrc, Trim59, Adamts9, Zfp36l2, Cd2ap, Wsb1, Cdon, Tnn, Nucleolin, Camk1d, C1ra, Pnrc2, Pak1, Prkci,
Pbrm1, Sned1, Ryk, Ephb6, Tapbp, Slk, Prss23, Ly6a, H2-K1, Lgals1, Gars1, Rps3a1, Ak3, Gprin3, S100a16, Dcbld2, Set, Fdft1, Wnt10b, Mbd6, Xpo1, Cgnl1, Tmpo, Selenot, Pdgfa,
Pten, Slc7a1, Or2y7, Htra1, mt-Cytb, Hells, Tap2, Hmgb1, Vps35, Cx3cl1, Bst2, Ppid, Hnrnpa2b1, Clcf1, Lifr, Magi3, Racgap1, Cd9, Srebf2, Asns, Ftl1, Col8a1, Rrm2, Thra, Gapdh,
Mcm2, Nampt, Ccdc50, Palld, Cyp1b1, Acat2, Jade1, Ccn3, Ly6c1, Pcolce, Lemd3, Megf6, Morf4l2, Pakap, Tm4sf1, Hnrnpk, Cyb5b, Mcm6, Gpsm2, Anln, Nopchap1, Fgfr2, Slc30a4, mt-Nd3, Fgfr1,
Hyls1, Cxcl12, Kpna2rt, P4hb, Id3, Tor1aip1, Cfap300, Ddit3, Prkar1a, Spp1, Psat1, Ext1, Fdps, Sh3bgrl, Rock2, Ccnb1, Slc25a4, Erlin1, Tpi1, Nudcd1, Cnot6

Set: DICER1 Fibroblast Overexpression GSE44158
Study: GSE44158
